Gene set: CPC009 PC3 24H-BRD-A05565054-10.0
Species: Homo sapiens
Database: Enrichr library LINCS L1000 Chem Pert
Set type: genes differentially expressed after treatment with a drug or compound
Resource: https://clue.io/

Up-regulated or higher (52):
- ABCA5 (ATP binding cassette subfamily A member 5)
- ABCF2 (ATP binding cassette subfamily F member 2)
- ABL1 (ABL proto-oncogene 1, non-receptor tyrosine kinase)
- ADH5 (alcohol dehydrogenase 5 (class III), chi polypeptide)
- AK2 (adenylate kinase 2)
- AKR1B1 (aldo-keto reductase family 1 member B)
- APC2 (APC regulator of Wnt signaling pathway 2)
- APOE (apolipoprotein E)
- AQP1 (aquaporin 1 (Colton blood group))
- ARHGAP28 (Rho GTPase activating protein 28)
- ARID5B (AT-rich interaction domain 5B)
- ATXN10 (ataxin 10)
- AURKA (aurora kinase A)
- BIRC2 (baculoviral IAP repeat containing 2)
- CA12 (carbonic anhydrase 12)
- CACYBP (calcyclin binding protein)
- CARMIL1 (capping protein regulator and myosin 1 linker 1)
- CCR9 (C-C motif chemokine receptor 9)
- CDH3 (cadherin 3)
- CDHR1 (cadherin related family member 1)
- CHRDL1 (chordin like 1)
- CIZ1 (CDKN1A interacting zinc finger protein 1)
- CLDN7 (claudin 7)
- CLTA (clathrin light chain A)
- CNPY2 (canopy FGF signaling regulator 2)
- COL1A1 (collagen type I alpha 1 chain)
- CR2 (complement C3d receptor 2)
- DLGAP4 (DLG associated protein 4)
- DPT (dermatopontin)
- DSCR4 (Down syndrome critical region 4)
- DYRK1B (dual specificity tyrosine phosphorylation regulated kinase 1B)
- EHD1 (EH domain containing 1)
- ELAVL1 (ELAV like RNA binding protein 1)
- EMC7 (ER membrane protein complex subunit 7)
- ERLIN1 (ER lipid raft associated 1)
- FLJ42627 (uncharacterized LOC645644)
- GHR (growth hormone receptor)
- GMNN (geminin DNA replication inhibitor)
- GNL3L (G protein nucleolar 3 like)
- GTF2H3 (general transcription factor IIH subunit 3)
- GYS1 (glycogen synthase 1)
- HNRNPAB (heterogeneous nuclear ribonucleoprotein A/B)
- JPT2 (Jupiter microtubule associated homolog 2)
- NKAPD1 (NKAP domain containing 1)
- NOLC1 (nucleolar and coiled-body phosphoprotein 1)
- NOS3 (nitric oxide synthase 3)
- NOSIP (nitric oxide synthase interacting protein)
- NOTCH1 (notch receptor 1)
- PHKB (phosphorylase kinase regulatory subunit beta)
- PPIA (peptidylprolyl isomerase A)
- PTK2B (protein tyrosine kinase 2 beta)
- SIRT3 (sirtuin 3)

Down-regulated or lower (20):
AGRN, ALDH7A1, ANK2, ARID3B, ASAP3, ATF7IP, CTSE, EPB41L1, HTR3A, IFRD1, IL12A, IL1R1, IMPDH1, INHBE, IQCH, NRSN2, NRTN, PPID, SYNRG, ZFAND5
